Organism: Mus musculus
Source: Enrichr library HDSigDB Mouse 2021
Set type: gene signatures collected for Huntington's disease research
Resource: https://www.hdinhd.org/

Genes (572):
Rasal3, Nfkb2, Vps16, Zmiz1, Xk, Alx4, Sox12, Aktip, Tef, Cilp2, Mrpl32, Map2k1, Galnt2, Ndufb3, Hoxd11, Syngap1, Lratd1, Cabp1, Trim11, B3gnt3, Tpgs2, Rbks, Lfng, Hoxc6, Fignl2,
Rps6kc1, Psma2, Lingo3, Gcat, Arf3, Nav1, Pigk, Kalrn, Dscaml1, Hsbp1l1, Il17ra, Chst5, Card11, Pus3, Iqsec3, Spout1, Dynll1, Bach2, Robo1, Ubxn1, Klf16, Cib2, Casp9, Mycbp2, Phtf2,
Hspa4, Cdh4, F3, H2ax, Tm6sf1, Kcnc3, Bloc1s6, Arid3b, Megf11, Usp7, Aco2, Nectin1, Arpc2, Mnx1, Mtrex, Thap12, Ulk1, Slc12a2, Gas5, Hoxc4, Pom121, Esd, Als2cl, Ghr, Polr2m,
Frat2, Npy, Ccdc137, Paox, Csnk1d, Klf6, Zbtb37, Vcpkmt, Tfap2b, Srsf9, Sost, Ildr2, Rps6ka4, Hoxa10, Pmepa1, Scrt2, Gng4, Ppp2ca, Slit1, Bcorl1, Pfdn4, Atp2b4, Ppp1r15b, Sbf1, Mtif3,
Ddx24, Stx6, Paxip1, Thumpd1, Gfpt2, Acta1, Pgap1, Edrf1, Jazf1, Inka2, Impdh1, Dtymk, Pitx2, Fam120a, Capzb, Ubb, Bmyc, Ptcd3, Nutf2, Rtn1, Ash2l, Timm23, Shank2, Mef2a, Slc34a2,
Oxld1, Rnf150, Rab40b, Adat2, Hoxc5, Gnal, Rpl37rt, Phf5a, Trim52, Wdr12, Myzap, Gorasp2, Agap2, Popdc3, Slc25a44, Btbd1, Xpnpep3, Calca, Ssx2ip, Hsd11b2, Fzd10, Cd81, Ddx56, Fbxo27, Ablim3,
Fnip1, Lamp1, Msn, Cd109, Hes5, Phactr1, Slc25a40, Trnp1, Smpd1, Eif1ad, Ptpn13, Rab11fip4, Zscan25, Crim1, Carf, Gnb2, Btbd6, Khsrp, Dlc1, Hmox2, Fam13c, Syn1, Vgll4, Rcor3, Tbc1d13,
Pik3c3, Glrx3, Coq8b, Nt5c3b, Pgm3, Fastk, Ednrb, Sox8, Igf2, Brf1, Xkr7, Etfrf1, Adipor2, Tmem61, Tmx1, Arl8b, Clic6, Magi3, Zmym2, Pwwp2a, Cisd1, Dcun1d4, Ntf3, Tmem200c, Atp1b1,
Pop1, Fgfrl1, Mapt, Top1, Dut, Pa2g4, Rlim, Mzf1, Duox2, Frat1, Iba57, Fmc1, Dcps, Orai3, Tcf19, Pdzd8, Magee2, Polr2j, Tmx3, Sprn, Plekha8, Zcrb1, Diaph3, Ptprn2, Plin1,
Tbl1x, Baiap2, Emx1, Rev3l, Rps15, Tmed7, Onecut2, Lama2, Adgrb1, Rreb1, Nrg2, Mmp17, Snhg10, Ubc, Hdgfl3, Creb5, Srsf11, Mesp2, Timp1, Taf11, Tfr2, Tubb2a, Galnt11, Thap11, Sfrp5,
Rwdd2a, Gnai2, Fbxl14, Cchcr1, Agk, Ctdp1, C1ql1, Cd63, Haus1, Ddx20, Axdnd1, Slc25a51, Slc36a4, Slc45a4, Tecpr1, Wdr45b, Lyrm4, Atg5, Nup153, Zc3h11a, Kcnk13, Fam227b, Dbf4, Ppp4r2, Atmin,
Ifi27l2b, Snx24, Trmt112, Cct4, Rcn1, Vdac2, Cenpt, Flrt2, Noct, Pafah1b2, Vezf1, H2bc15, Tuba1a, Dpy19l2, Fmnl1, Bmp7, Yjefn3, Psma1, Slc3a2, Eepd1, Mnt, Gpn1, Actn3, Ckb, Dnaaf1,
Lyrm2, Hdac4, Mmp15, Zbtb8os, Tsen15, Gsx2, Slit2, Smc5, Adck2, Fam120b, Zbtb9, Sim1, Mta2, Ccdc86, Mir92b, Nap1l1, Epcam, Arl4a, Gata3, Dgki, Cpne8, Foxi2, Klf2, Clptm1, Kcnk3,
Efcc1, Sox18, Babam2, Pax8, Psph, Snta1, Nefm, Creld1, Ttc13, Borcs5, Cracdl, Gmppb, Qrfpr, Npb, Fhl2, Pced1a, Pex3, Snai2, Adprm, Cdc42ep5, Ric1, Slc25a36, Depdc1b, Nars2, Zdhhc24,
Fam3a, Sco1, Kdr, Tsga10, Jam3, Amigo2, Banf1, Lipt1, Hsd17b12, Tubb2b, Rps8, Ly6g5c, Eif2b5, Herc3, Ociad1, Pnrc2, Suds3, Cdc42se1, Sema7a, Ptges3, Rprml, Hoxd1, Myl6b, Psmc3, Avpi1,
Setmar, Cdca7l, Ly86, Kctd10, Tapbp, Tbx1, Foxd2, Ndufc1, Clhc1, Rbbp4, Dhrs1, Kpna2, Cdhr5, Stard3, Rarres1, Igf2bp3, Dlx6, Zfyve1, Tbc1d7, Dmtf1, Rcbtb1, Klf3, Adam22, Mrps16, Macir,
Neurl4, Pphln1, Dhps, Eif3a, Timm22, Hectd2, Hax1, Mkln1, Bak1, Ctif, Hspb1, Trarg1, Ptprg, Maml1, Sphk1, Mms22l, St6gal1, Nbr1, Tollip, Fbn2, Rora, Glod4, Hpcal4, Mllt11, Cnnm3,
Heca, Rida, Josd1, Katnbl1, Enox2, Ache, Ptprn, Dpysl5, Col19a1, Fam220a, Palb2, Esrrg, Lcmt1, Rprd2, Mir449c, Plbd2, Gusb, Col25a1, Pcbp1, Fuca1, Ehbp1l1, Shfl, Tbca, Ubr5, Pknox1,
Slc1a2, Rnd2, Pomt2, P4ha2, Adam15, Cmpk2, Gstz1, Rgs7, Tpm1, Tmub1, Cdc20b, Plxna4, Fam91a1, Wiz, Tmem60, Rpp25, Tspyl5, Dhx29, Cct6a, Serinc2, Kcnh5, Hsdl1, Klf9, Daam1, Cspg5,
Efna3, Ntm, Uvssa, Casz1, Slc16a14, Nbea, Map1s, Fars2, Zc3h12a, Dtwd1, Wdr37, Rfc2, Spi1, Dcst1, Dctn5, Agap1, Chaf1a, Ddx25, Abcc3, Dchs1, Iqsec1, Scarb1, Smim10l2a, Dio3, Ap3d1,
Ube2n, Calr, Ube3b, Pggt1b, Ebf3, Ranbp9, Hapln4, Cst3, Cdh3, Kif1a, Fam221a, Llgl1, Traf7, Glrx5, Ola1, Aga, Mrps18c, Prdx5, Dnajb9, Dst, St13, Arv1, Lrmda, Rtf2, Dnajc8,
Stat2, Nop9, Kcnc1, Bcar1, Ywhaq, Zc3h18, Cpn1, Nkx2-1, Tcp11l1, Ipmk, Ticam2, Baalc, Atp6v1c2, Plscr3, Chrac1, Bub1, Ngrn, Pex26, Mafg, Klhl2, Rhbdf1, Lamb3, Tuba1b, Vars2, Kcns3,
Pth1r, Myo3a, Pde3b, Prdm8, Gabpa, Ccnb1, Map3k4, Coro6, Bdp1, Dstyk, Dll1, Efcab12, Slc35a3, Rsu1, Lmo1, Pip5k1a, Tox2, Ap1m2, Mrm3, Ccdc121rt2, Hnrnpa0, Helq

Gene list: Changes In DNA Methylation In Caudate Nucleus Of HD Vs Control GSE72778
Study: GSE72778
